Organism: Mus musculus
Source: Enrichr library RummaGEO DrugPerturbations 2025
Set type: genes differentially expressed after treatment with a drug or compound
Resource: https://rummageo.com/

Up-regulated or higher (103):
- Abca9 (ATP-binding cassette, sub-family A member 9)
- Actn1 (actinin, alpha 1)
- Adamdec1 (ADAM-like, decysin 1)
- Adamts9 (ADAM metallopeptidase with thrombospondin type 1 motif 9)
- Agrn (agrin)
- Alcam (activated leukocyte cell adhesion molecule)
- Alpk1 (alpha-kinase 1)
- Amdhd2 (amidohydrolase domain containing 2)
- Ankrd27 (ankyrin repeat domain 27)
- Asap3 (ArfGAP with SH3 domain, ankyrin repeat and PH domain 3)
- Atp11a (ATPase, class VI, type 11A)
- Atrnl1 (attractin like 1)
- Bicc1 (BicC family RNA binding protein 1)
- C6 (complement component 6)
- C8a (complement component 8, alpha polypeptide)
- Cbl (Cbl proto-oncogene)
- Cd24a (CD24a antigen)
- Cd53 (CD53 antigen)
- Cfap69 (cilia and flagella associated protein 69)
- Cfh (complement component factor h)
- Cish (cytokine inducible SH2-containing protein)
- Col14a1 (collagen, type XIV, alpha 1)
- Col5a2 (collagen, type V, alpha 2)
- Cyb561 (cytochrome b-561)
- Cybb (cytochrome b-245, beta polypeptide)
- Dnah5 (dynein, axonemal, heavy chain 5)
- Dynll1 (dynein light chain LC8-type 1)
- Egfr (epidermal growth factor receptor)
- Ephx1 (epoxide hydrolase 1, microsomal)
- Fam25a (family with sequence similarity 25, member A)
- Fbn1 (fibrillin 1)
- Flna (filamin, alpha)
- Fos (Fos proto-oncogene, AP-1 transcription factor subunit)
- Gal3st1 (galactose-3-O-sulfotransferase 1)
- Gls (glutaminase)
- Gpr146 (G protein-coupled receptor 146)
- Gss (glutathione synthetase)
- Hpx (hemopexin)
- IFI27L2
- Ifngr1 (interferon gamma receptor 1)
- Ihh (Indian hedgehog)
- Il10ra (interleukin 10 receptor, alpha)
- Iqgap1 (IQ motif containing GTPase activating protein 1)
- Irf8 (interferon regulatory factor 8)
- Itgal (integrin alpha L)
- Itih5 (inter-alpha-trypsin inhibitor, heavy chain 5)
- Jak3 (Janus kinase 3)
- Kctd12 (potassium channel tetramerisation domain containing 12)
- Mpp1 (membrane protein, palmitoylated)
- Lama2 (laminin, alpha 2)
- Lancl1 (LanC (bacterial lantibiotic synthetase component C)-like 1)
- Large1 (LARGE xylosyl- and glucuronyltransferase 1)
- Lrg1 (leucine-rich alpha-2-glycoprotein 1)
- Ly6k (lymphocyte antigen 6 family member K)
- Marcks (myristoylated alanine rich protein kinase C substrate)
- Mcm6 (minichromosome maintenance complex component 6)
- Mgat4a (mannoside acetylglucosaminyltransferase 4, isoenzyme A)
- Micu2 (mitochondrial calcium uptake 2)
- Mindy4 (MINDY lysine 48 deubiquitinase 4)
- Nckap1l (NCK associated protein 1 like)
- Neurl3 (neuralized E3 ubiquitin protein ligase 3)
- Nox4 (NADPH oxidase 4)
- Pfkfb3 (6-phosphofructo-2-kinase/fructose-2,6-biphosphatase 3)
- Pkdcc (protein kinase domain containing, cytoplasmic)
- Pkhd1 (polycystic kidney and hepatic disease 1)
- Plcxd2 (phosphatidylinositol-specific phospholipase C, X domain containing 2)
- Pld4 (phospholipase D family member 4)
- Plpp2 (phospholipid phosphatase 2)
- Pros1 (protein S (alpha))
- Psma1 (proteasome subunit alpha 1)
- Psma4 (proteasome subunit alpha 4)
- Ptgr1 (prostaglandin reductase 1)
- Ptprc (protein tyrosine phosphatase receptor type C)
- Rab31 (RAB31, member RAS oncogene family)
- Rack1 (receptor for activated C kinase 1)
- Rad51b (RAD51 paralog B)
- Rasal1 (RAS protein activator like 1 (GAP1 like))
- Rplp0 (ribosomal protein lateral stalk subunit P0)
- Sack1d (scaffolding CK1 anchoring protein D)
- Serpina10 (serine (or cysteine) peptidase inhibitor, clade A (alpha-1 antiproteinase, antitrypsin), member 10)
- Serpina7 (serine (or cysteine) peptidase inhibitor, clade A (alpha-1 antiproteinase, antitrypsin), member 7)
- Aig1 (androgen-induced 1)
- Spp1 (secreted phosphoprotein 1)
- Shroom3 (shroom family member 3)
- Slc13a5 (solute carrier family 13 (sodium-dependent citrate transporter), member 5)
- Slc40a1 (solute carrier family 40 (iron-regulated transporter), member 1)
- Slco3a1 (solute carrier organic anion transporter family, member 3a1)
- Sox4 (SRY (sex determining region Y)-box 4)
- St3gal4 (ST3 beta-galactoside alpha-2,3-sialyltransferase 4)
- Stbd1 (starch binding domain 1)
- Steap2 (six transmembrane epithelial antigen of prostate 2)
- Tead1 (TEA domain family member 1)
- Tes (testin LIM domain protein)
- Tgfbi (transforming growth factor, beta induced)
- Tifa (TRAF-interacting protein with forkhead-associated domain)
- Tm4sf4 (transmembrane 4 superfamily member 4)
- Tmem176a (transmembrane protein 176A)
- Tmsb4x (thymosin, beta 4, X chromosome)
- Tspan4 (tetraspanin 4)
- Ttc39a (tetratricopeptide repeat domain 39A)
- Ugcg (UDP-glucose ceramide glucosyltransferase)
- Unc13b (unc-13 homolog B)
- Zbtb33 (zinc finger and BTB domain containing 33)

Down-regulated or lower (140):
Slc29a1, Sgta, Rad23b, Hdgf, Cerkl, Kif1c, Gabarapl1, Golga4, Cited2, Fpgs, Map7, Got2, Os9, Cyb5b, Sult1a1, Dhrs3, Tymp, Gfm1, Pm20d1, Ccdc47, Or51f1, Fth1, Mlxipl, Sigmar1, C1rl,
Golga2, Nsfl1c, Mthfd1, Hsp90ab1, Pecr, Aldh1l1, Larp1, Pctp, Ddx21, Serpinf1, Angptl3, Tecr, Fkbp4, Cnst, Gabpa, Shmt2, Cox6a1, Klhdc7b, Olfm4, Cyp17a1, Hgd, Dnajc7, Smarce1, Macrod1, Hacd2,
Gfod2, Anp32a, Chchd10, Nfe2l1, Ca3, Ei24, Pxmp4, Creg1, Thrap3, Rnf214, Psmd7, Cald1, Ecm1, Eif4g1, Kcnn2, Furin, Uroc1, Tex2, Rab7, Xrcc1, St3gal5, Crat, Paox, Acaa1a, Eif3a,
Trappc6b, Plg, Aldh9a1, Hmgn5, Rps16, Idh3b, Sod1, Prodh, Gnmt, B3gat3, Ncor1, Hnrnph3, Lrtm1, Nrn1, Agpat3, Cdo1, Las1l, Scly, Lpcat3, Apoe, Arl4a, Adrm1, Trpm8, Pdcd4, Rrbp1,
Angptl4, Apoa2, Eloa, Apoc3, Slc13a2, Haao, Nqo2, Ormdl3, Ddrgk1, Slc10a1, Tle5, Cyp39a1, Hnrnpa2b1, Bhmt2, Sdha, Mttp, Dmgdh, Il11ra1, Txn2, Igsf21, Aldh2, Lamtor2, Ptms, Cyb5r3, Ewsr1,
Papss2, Apoc1, Mfn2, Letm1, Hpd, Akr1d1, Rida, Asl, Pnn, Smap2, Golim4, Hsp90b1, Ubxn1, Sel1l, Gapdh

Gene list: GSE144443 5 V 7 NICOTINAMIDE MOUSE
Study: GSE144443
